Organism: Homo sapiens
Source: Enrichr library LINCS L1000 Chem Pert Consensus Sigs
Set type: genes differentially expressed after treatment with a drug or compound
Resource: https://maayanlab.cloud/sigcom-lincs/#/Download

Up-regulated or higher (231):
EIF2S2 C2CD5 HAX1 IGFBP5 BTG1 SLC7A1 USP1 EPS8 ENPP2 CIRBP LRRC8D TBL1X SH3YL1 RPS5 STK38L HLTF MUC1 SHMT2 PLCB1 CYP4F3 GSTA1 EMX2 PGLS SPG11 BCAT1
NPIPA1 HIRIP3 ASPN IMPACT FGB NREP CTH APEX1 RBBP8 PYROXD1 MBNL2 GRB10 AGT SIAH2 POSTN AKR1C1 ECH1 AKR1B10 CCPG1 MID1IP1 XPOT S100P SEMA5A SEPHS1 AKR1C2
C1S SERPINF1 GPX2 GATM CDKN1B SPINK1 ATP5MC2 SLC1A4 EEF1B2 BHMT2 CBS SNAI2 HAUS4 ATF5 PCK2 PSPH RNF187 PAH RSL24D1 IFRD1 SCGB2A1 MTHFD2 PPP1R3C EIF4EBP1 PBX1
TBC1D16 KEAP1 SEPHS2 ANXA4 LMO4 GABRP TCEA1 MRPS16 PRUNE2 ZIC1 CEBPB MKKS IGFBP2 SMAD1 ID1 CXCL12 LOX VPS51 ROGDI PFN2 PBLD DDIT3 EIF5 NUPR1 VEGFA
ALDH3A1 TSC22D3 CFB PGAP3 PPM1H ZNF140 PRPS2 SIRT5 GOT1 PYCR1 TMT1A FAM86B1 INSM1 HSD11B2 MGP PITX1 PSAT1 NOP53 TMEM267 CCNB1IP1 DET1 IMPA2 PKD2 CSTA RPS4Y1
PPFIBP2 BEX3 DDIT4 TOX DMAC2L DEPP1 CYB5A RHOBTB1 PRIM1 ZMIZ1 ZNF302 ALDH6A1 TMEM176B ANK2 TIMM9 CHAC1 ENPEP COL1A2 NUCKS1 ALDH1A1 SLC38A2 ZBED8 OLFML3 PDGFD GSTT1
PIR NQO1 ID2 CPT1A CLEC11A AUTS2 ASPA CYP4B1 ZCCHC8 MOCOS CALB1 IDO1 AIMP2 ACTA2 HERPUD1 ATF4 TP53 MRPL15 ECI1 SYBU SLC25A6 SELENBP1 DNAJC12 PHGDH ASS1
SLC38A1 CBX5 GSE1 PIK3C2B IFI44L DEK PAN2 SLC43A1 CP EHHADH RIDA ZNF688 COL3A1 MECOM BHMT HDDC2 INHBE TMEM176A NEUROD1 AKR1C3 PHYH CEBPG SLC1A5 BAMBI SLC7A11
LGR5 G3BP1 KCNE4 CAPN1 CXCL10 GTPBP2 LONP1 TRMT1L COMT CDK4 PXMP2 XBP1 PCNA SLC7A5 PELI2 TNFRSF11B RMI1 NID1 PYCARD ASNS CEACAM5 STC2 TRIB3 XYLT1 GREM2
ALDH2 SLC3A2 PHKA2 KRCC1 GMDS MEIS1

Down-regulated or lower (246):
UGCG NR4A1 LAMA3 DUSP5 DHCR7 SLC39A8 CDA OSBPL3 MLPH AURKA TGFB1 IER5 CTNNAL1 MAP7 ALCAM CTSC DSP ENC1 TUBB2A CTTN SLC26A3 SIK1 S100A2 IL13RA2 PTPRE
ADAM19 ITGA6 ALDOC DCBLD2 CD9 PHLDA2 AREG PLA2G2A TFPI FAM3C EZR STK17A DSG2 SERHL2 GEM CHST11 CD59 MBOAT7 ELK3 CKB COL4A6 PFKFB3 HOPX HBEGF ITGB5
SOX9 PERP PTP4A1 DHCR24 EPN2 JMJD6 INSIG1 NSDHL SLCO4A1 WSB1 TM4SF1 PDP1 CORO1C MMD VCL CHI3L1 CXCL8 SCAMP1 GPR137B CCDC86 OSMR COL7A1 HSPA1A CDS1 MET
CAV2 SLIT2 EREG ZNF185 DUSP6 PALLD KLF6 COL4A2 GLIPR1 TGFBR2 SEMA3C BAG3 DUSP4 MSMO1 PTHLH IER3 CLEC2B AKAP12 TSPAN13 MXRA7 TMEM158 PLAU CASP10 GOLM1 BCL2A1
HSPA6 ENO2 HMGCS1 TNFAIP3 HSPH1 NPC2 CGA PHLDA1 RRM2 LDLR BHLHE40 PMEPA1 STC1 SAT1 SCD EPHA2 RAB11FIP1 EFHD2 IDI1 LAMB3 TMEM100 BHLHE41 TSPAN1 LIF CHST15
CCN1 ALDH1A3 CAVIN1 ACSL3 F3 SPON1 NPC1 EFNB2 CXCL1 FGD6 LMO3 GAL EGR3 TACSTD2 SPTBN1 MALL CDCP1 CCL18 IGF2BP3 ADGRE5 CCL20 MMP9 NT5E SCARB2 MICB
TGM2 ERO1A EGLN1 PLEK2 CCNB1 SERPINE2 NBL1 DUSP14 IL6 PLAT FAS CCN2 KRT19 SFRP1 ANXA3 CSGALNACT1 DOCK9 CYP51A1 PLAUR BMP2 INPP4B EGR2 EIF4G1 EMP3 ITGA3
EGR1 CD44 ARHGAP29 TBX3 PNP ANO1 FUCA1 CTSZ CD52 CTSV MREG SCUBE2 ANXA1 LAPTM5 TGFA MFHAS1 TSPAN5 LAMC2 ITPR1 RGS2 OSBPL10 PMP22 PDE4B ZNF331 IL11
TUBA4A RHOF FOSL1 CCND1 ELOVL5 PTGER4 NR4A2 BCAP31 HACD3 IL33R EIF5A GLA CDKN1A MAP4K4 SDC4 CAPG SC5D ZBED2 MARCO IL6ST ITGB3 MSN HSPA8 ACAT2 CST6
TPD52 HSPA4L KLK6 GPRC5A CD83 STX1A MGLL GPX3 FOSB SLC43A3 DIRAS3 CAV1 QPCT COQ10B COLEC12 PTGS2 ITPR3 ALOX15B FASN FADS2 F2RL1

Gene set: Erlotinib
